# Aberrant Reprogramming Hepatic Carcinogenesis GSE123098 1

Organism: Homo sapiens
Source: Enrichr library RNAseq Automatic GEO Signatures Human
Set type: genes differentially expressed between conditions of a GEO RNA-seq study

Up-regulated or higher (250):
ABHD16A, ABLIM3, AC007559.1, AC008759.1, AC084219.2, AC127070.1, ACTG2, ADAMTS9, ADGRG3, ADGRL2, ADRA2C, AFDN, ANOS1, ARMCX1, ARMCX6, ARSL, ASB6, ASPN, ATP1B3, BOC, CA5BP1, CACNA1D, CCDC187, CCT8P1, CD274,
CD59, CD99P1, CDC42EP3P1, CDC42EP5, CEBPA, CGA, CH507-9B2.4, CHCHD2P4, CHGB, CHL1, CHSY3, CILK1, CLDN10, CMKLR1, COL17A1, COLEC10, CPE, CREB5, CRLF1, CTB-31N19.2, CTD-2063L20.1, CTD-2666L21.1, CTD-3092A11.1, CYFIP2, CYP19A1,
DHRS2, DIP2C, DIP2C-AS1, DIPK1B, DLG2, DNER, DNMBP, DPYSL3, E2F8, EDA2R, EML1, EMX2, ENPEP, EPB41L3, ERVFRD-1, FAM120C, FAM133A, FAM20A, FAM89A, FBXO32, FLRT3, FOXI3, FST, GABRA1, GAREM1,
GLI3, GLRX3P2, GPC3, GPRIN3, GRIP2, GTF2H5, GTSF1, HADHAP1, HELZ2, HEY1, HGSNAT, HSD17B2, IFT46, IL18R1, IL18RAP, IL1R1, IL1R2, INSRR, IRF9, ISCA1P1, KCNB2, KLF4, KNDC1, LANCL3, LIN7B,
LINGO1, LSP1, LY6K, MAGEL2, MDGA1, MMP12, MOCS2, MPHOSPH6, MPZL2, MS4A7, MUC13, MXD3, NDUFV2, NEO1, NFATC1, NIPAL2, NKX2-5, NME5, NOX3, NPM1P43, NXF2, NXF2B, NXF3, OAS1, OAS3,
OCA2, OGN, OR4A16, PABPC1P11, PCDH7, PCDHB11, PCDHB12, PCDHB14, PCDHB8, PCSK1, PDE2A, PDK4, PDLIM5, PGCKA1, PKDREJ, PLCXD3, PLEKHA5, PLPP5, PRKD1, PRUNE2, PTHLH, PTN, PTPRG, RABAC1, RAET1E,
RBBP8NL, RGS12, RGS18, RGS2, RP11-1023L17.2, RP11-213G2.1, RP11-313J2.1, RP11-443I9.1, RP11-460B17.1, RP11-822E23.6, RP13-150K15.1, RP5-1051D14.2, RPL13AP6, SCAND3, SCRT1, SCUBE3, SERAC1, SERTM2, SGK1, SH3GL1P3, SH3RF1, SIRPA, SLC12A7, SLC1A2, SLC25A16,
SLC6A12, SMPD1, SMPDL3A, SNURF, SRD5A3, SSTR2, ST18, STK32A, STMN3, SYNGR3, SYT13, TAGLN, TBX20, TCF7, TENT5C, TNFRSF17, TNXB, TPPP, TTC3P1, TVP23A, VCX, VCX3A, VCX3B, VSTM2A, XYLT1,
ZDHHC11, ZFP30, ZNF100, ZNF112, ZNF134, ZNF221, ZNF224, ZNF229, ZNF253, ZNF257, ZNF282, ZNF283, ZNF300, ZNF345, ZNF398, ZNF417, ZNF420, ZNF429, ZNF43, ZNF432, ZNF492, ZNF493, ZNF527, ZNF528, ZNF529,
ZNF559-ZNF177, ZNF600, ZNF616, ZNF626, ZNF66, ZNF676, ZNF682, ZNF716, ZNF723, ZNF727, ZNF728, ZNF730, ZNF736, ZNF737, ZNF765, ZNF767P, ZNF816, ZNF845, ZNF875, ZNF883, ZNF90, ZNF91, ZNF93, ZNF98, ZRSR2P1

Down-regulated or lower (250):
VSIR, FBLN5, CTAG2, KCNT2, SLFN11, SEMA7A, CDA, LAMB3, LLGL2, PTK2B, NUDT5, EPDR1, AIMP2, BST2, WNT10B, CHCHD10, MBNL2, AMOT, STAC, SLC41A3, SH3RF3, CAV1, COL12A1, CAMK1, TINAGL1,
REEP2, LMO4, CYP4F30P, CKB, SLC39A10, G6PD, AC009133.22, TTC7A, TBX3, SMPDL3B, NMNAT2, RAB42, PLEKHH2, HADHA, TSPAN15, ALCAM, FRY, KRT80, PRLR, PIP4K2A, PCOLCE, LGALS3BP, SAGE1, DGKH, ANKRD2,
SUCLG2, PDGFRB, TCF4, PLCD3, TAOK3, PLS1, HECW1, MYO10, SGPL1, CELSR1, SLC25A1, BICC1, EPB41L5, SLC16A9, COASY, STEAP4, TNNC1, GPC5, AIF1L, EFEMP1, BCAT1, EPAS1, TTC9, NNMT, UNC13D,
CT45A3, MPP7, KLHL30, ANK2, POTEE, TNIK, TOGARAM2, IGFN1, RAI14, AKR1C1, PKN1, PROCR, EVA1A, PRKCH, IVNS1ABP, PLEKHG5, ODC1, SYPL2, PPL, FGF2, NDUFC2-KCTD14, LOXL2, SERPINB5, PRR5L, OLFM4,
LRRC42, PLOD2, AKAP12, BCRP2, PLAAT2, P2RX5, TRIM29, KLF5, ASTN1, GALNT3, DMKN, SCN9A, NFASC, PARD3, THBS1, SUSD2, PAPPA, SLC1A3, PFKP, CPZ, RARRES2, FAHD2B, CSDC2, PALS1, ARPC1B,
EHF, ELF3, TC2N, ABCC3, A4GALT, AFF3, ACBD4, SNAPC1, PCOLCE2, TP53I3, L1CAM, SORT1, ACSF2, MRPS9, GAGE12F, KCNN4, ST6GALNAC4, PYROXD2, HPCAL1, KLHL4, ERBB4, NRP2, ABCA3, RPS27A, CCN5,
S100A16, KRT19, BZW2, PLEK2, BTBD8, PIK3CD, OLR1, KRT8, AC013461.1, MMP24, DAPK1, ALPP, PAQR5, MAGEA1, SLC12A3, YAP1, MAP2, NAB1, TNFAIP2, HADHB, CH507-9B2.5, RERG, ATP8A1, PARP14, PPM1H,
FCGRT, ADARB1, P3H3, ANKRD28, TNS3, NF1P8, TTYH3, IGFBP3, MYRIP, PDLIM1, PXDN, EDNRB, MYO1C, ISYNA1, ABCG2, CT45A5, FZD8, GJC2, ASAP2, AXL, ITGB4, BIN1, ETNPPL, AKT3, KLF12,
C11orf86, RP11-73M18.2, ALPL, NKX2-1, LATS2, SEC14L1, TMEM256-PLSCR3, ATP11A, GAA, TSPAN2, NPNT, AKR1C2, KRT18, IL15RA, AKR1C3, PROSER2, PWWP3B, NTN1, CT45A10, MAGEA8, USP43, ITGA3, KRT4, RPS24P17, RP11-162P23.2,
PWP2, NEDD9, MTSS2, CAV2, PRICKLE1, TMPRSS3, GAGE12G, LIF, SCCPDH, ENAH, CHAC2, ODAD2, ANAPC1, CYTH3, ANXA8, PARD3B, DSE, OSBPL10, ANO4, PPM1E, GPD2, ARRB2, MYOF, COBL, GPR162

Study: GSE123098
